# CTC-228N24.3-ASO_G0245937_01-DEGs

Organism: Homo sapiens
Source: Enrichr library FANTOM6 lncRNA KD DEGs
Set type: genes differentially expressed after knockdown, knockout, mutation or overexpression of the named gene
Resource: https://fantom.gsc.riken.jp/6/

Up-regulated or higher (5):
COPS5, H2AC25, H2BC26, NDUFB4, TRPA1

Down-regulated or lower (32):
SLC12A2-DT, NF1, LOXL3, ZFPM2, ATXN1, PHACTR1, RANBP17, CDC42BPA, CYBC1, ASCC3, ZNF75D, PON2, PAG1, WDPCP, FER, JPX, PCM1, LOC105372522, PARVA, SFXN2, NDEL1, ZBTB20, FKTN, GARRE1, TMEM168,
LYN, SH3BGRL2, HUWE1, LMBR1, RUFY3, CELF2, USP3
